Silenced gene: PELI3
Species: Homo sapiens
Database: CM4AI KOLF21J CRISPRi Gene Perturbation Atlas, Harmonizome

Up-regulated genes (273):
GFAP, OR10A4, NLRP10, PDE6A, TMEM132C, DICER1, GDA, FAM25A, PAX2, JRKL, AMN, OR5V1, GATA4, SLC7A11, CFAP45, CYP2E1, TEKT1, LOC124906010, C19orf12, ROBO4, MAGIX, NPL, GPRASP3, ZNF576, S100A13,
TRAF3IP3, TGM4, BRDT, CABCOCO1, HSFX4, GBP7, GALNT15, TOMM20L, OVCH1, GLUD2, UBC, IFIT1B, C1QL3, EXTL1, CDK20, NVL, CFAP206, SHC1, NPNT, TMC8, ASCL5, PLCH2, SLC16A3, HEATR9, EFCAB9,
OC90, TMEM256, SLC2A9, REXO1, SLC5A9, CH25H, NKPD1, CALR3, PLCXD3, MUC22, CALCA, CFAP90, KCNA6, GPR55, HLA-DMB, DCDC2C, GABRA6, SPI1, MUC5B, TTC22, C3orf22, ZNF25, ACOT1, C11orf16, FAM167A,
H3-7, CCDC152, PAX3, TAGLN, CRYGB, HTR1B, EDN1, SPAG16, ASMT, CRYAA, DERPC, SCGN, FMO2, TLR6, CCNG2, SRPX, C5orf58, FAM151A, DXO, LOC114841035, WDR6, VPS41, RLBP1, NPIPB2, TMBIM1,
SPACA1, NGB, RAD51, RTP1, RGS7, CLEC20A, FCMR, C13orf42, RDH16, CITED1, MATCAP2, CCDC78, NPIPB7, NRM, GALR3, COL7A1, MIXL1, MAGED4, RAB22A, SLC52A1, SLC11A2, ZNF98, LTB, IRF7, TNFRSF13B,
TRIM74, IMPG2, KAZALD1, UPK3BL2, TERF2, RASGEF1A, ERCC3, LAMP3, ZNF671, SLC22A9, SELP, ARHGAP20, LOC107986837, MYOC, CPB1, TRPV6, PHOX2A, NUP153, SPINK14, KLHL34, TCAP, FLT3LG, LY6E, MUTYH, KAT6A,
CFAP299, LTF, RSPH4A, RHPN2, SCT, MICALL2, SIAH3, TTLL13, LHFPL7, ZNF675, CLCNKA, PCDHGB4, UNC93A, ASB9, MMP13, PRR27, IL37, TMEM190, KLK1, RHCE, PIEZO1, CCDC83, ASCL1, CORO2A, EQTN,
EPHA10, PCDHA8, TMIGD2, EOMES, DHX32, TREH, TEX29, TMEM176B, RUFY4, CTPS1, CLIP4, TIMM23, GLB1L, ATAD3C, VSTM1, GDF9, WFDC11, STX18, ENKD1, MYL7, ELF3, RERGL, MS4A12, THRSP, SCNN1A,
SLCO2B1, LXN, ALS2CL, TNC, TF, BDKRB2, HEY1, IL17REL, NSG2, NECTIN4, PGLYRP1, LRRC10B, AZGP1, GPR26, H2AC15, GOLGA6D, IL5RA, LCN15, CXCR2, SLC1A7, SGCZ, DCC, P2RX6, CA9, ZFP92,
YKT6, STK3, CD96, SLC39A12, DMBX1, GPR83, PATE2, PADI3, R3HDML, LRRC74A, SIGLEC15, SYCE3, MPL, NCBP2, PRDM1, MILR1, PPL, SLC7A6OS, S100A1, OR2D2, PLA2G2C, HTR4, ISLR2, SLC39A5, PLA2G5,
NIM1K, GLT1D1, ALDH3A1, AVPR1B, SCG2, NPPB, CDHR4, CHRND, SULT6B1, BMP7, WDR87, FAM86B2, EIF3CL, CIDEA, DRC5, FNDC1, FXYD4, CD37, CD5, SHROOM1, TSPAN8, SHE, PEAK3
